Organism: Homo sapiens
Source: Enrichr library RNAseq Automatic GEO Signatures Human
Set type: genes differentially expressed between conditions of a GEO RNA-seq study

Up-regulated or higher (250):
ABLIM3, ACADVL, ACCS, ACKR2, ADAMTS10, ADAMTS13, ADAMTS2, ADM, AGT, AHNAK2, AJM1, ANKRD24, ANXA5, AP1G2, APBB1IP, ARHGEF2, ARVCF, ASNS, ATOH8, AVPR1A, B3GNT3, BGN, BPIFB2, C1QA, C1QB,
C1QC, C4BPA, C4BPB, C7, CA5B, CALCA, CAPN12, CCDC71L, CCNL2, CD163, CD24, CD55, CD9, CEBPD, CFHR3, CFHR4, CGREF1, CHI3L1, CHKB, CIRBP, CLK2, COA3, COL14A1, COL1A1, COL1A2,
COL3A1, COLEC10, COLEC11, CPN1, CPT1B, CREB3L3, CRELD2, CRIP2, CRP, CSF1R, CSF3R, CTB-50L17.14, CXCL12, CXCL2, CYBA, CYP17A1, DAAM2, DCN, DDIT3, DDX39B, DHODH, DMKN, DNAH5, DNAJC12, DOCK6,
DUSP23, EEF1A2, EFEMP2, EFNA3, EHD2, EPO, EPOR, ERGIC1, ESPL1, ETS2, EVL, FCGR3A, FES, FGB, FGF21, FGL1, FLOT1, FLOT2, FNDC4, FUNDC2, G0S2, GDF2, GGT5, GIMAP5, GTPBP2,
HID1, HILPDA, HLA-DPA1, HP, HSF4, HSPA6, ICAM1, IER3, IFITM2, IGFBP2, IGFBP3, IGFLR1, IL18BP, IL1RN, INHBA, IP6K3, JOSD2, KCNK3, KCTD17, KNDC1, LAMB1, LCN2, LCP1, LEPR, LILRB5,
LIMK2, LRG1, LTB4R, MAGEH1, MAPK4, MARCO, MATN2, METAP1D, MLPH, MPEG1, MPV17, MST1L, MST1P2, MT1H, MT1M, MT1X, MUSTN1, MYO15B, MYO18A, NBPF8, NCK2, NDN, NEDD9, NGFR, NLRP6,
NNMT, NOXA1, NRBP2, NSUN5P2, NUP62, ODF2, ORM1, ORM2, OSMR, PABPC1L, PAG1, PAPPA2, PDGFRB, PGBD5, PGGHG, PHF21A, PHKA2, PHYKPL, PI4KAP1, PILRB, PKN1, PLA2G2A, PLIN5, PLP2, PNKD,
POP7, PPP2R1B, PRKAR1B, PRPF3, PRSS8, PTH1R, PYROXD2, QSOX1, RAB20, RAB3C, RABAC1, RAP1GAP, RBPMS, RGL3, RGS1, RND3, RP11-192H23.4, RPAIN, RPL39, S100A9, SAA1, SAA2, SAA2-SAA4, SALL4, SCMH1,
SCN1B, SCN4A, SELENOM, SERPINA1, SERPINA3, SFXN4, SH3GLB2, SHC2, SHROOM1, SLC13A3, SLC17A9, SLC19A1, SLC22A15, SLC25A18, SLC2A10, SLC4A5, SLC5A6, SOBP, SOCS2, SPINK1, SSUH2, STEAP4, STIMATE-MUSTN1, SYBU, SYN1,
SYT17, TAFAZZIN, TAGLN, TBC1D2B, TEAD2, TIMP1, TM4SF5, TMOD1, TMSB10, TNFAIP3, TNFSF14, TNNI2, TPST1, TRAF1, TRAPPC12, TTC28, TUBB6, TYROBP, VEGFA, VIM, VSIG4, VWA1, WDR19, WDR27, YBX3

Down-regulated or lower (250):
AADAT, AASS, ABAT, ABCB1, ABCB10, ABCB11, ABHD15, ABHD2, ADH1A, ADH1B, ADH4, ADH6, ADI1, AEN, AK4, AKR1B10, AKR1D1, AKR7A3, ALB, ALDH1A1, ALDH3A2, ALDH6A1, AMER1, ANGPTL3, ANO6,
AQP11, AQP9, ARHGAP35, ART4, ATP11C, ATRN, BBOX1, BHMT, C1orf21, CADM1, CASK, CAT, CCDC88C, CCNB1IP1, CCND1, CCNG1, CD36, CDADC1, CDC14B, CENPF, CHN2, CHST9, CLCN5, CLIC4, CLRN3,
CLTRN, CNOT1, CNTNAP2, COL26A1, COL5A2, CPE, CPM, CPS1, CRYAA, CRYBG1, CTDSPL, CYP2A7, CYP2B6, CYP2C18, CYP2C19, CYP2C8, DAG1, DBT, DCAF11, DDC, DEFB1, DHFR, DHTKD1, DIO1, DMGDH,
DPP4, DPYS, DTNA, EEF1A1P5, EHHADH, ELOVL2, ELOVL5, ENAH, ENO3, ENPEP, ENPP2, ENTPD5, EPCAM, ESYT2, ETNK2, ETNPPL, F13B, FAABTP, FAM13A, FAS, FAT1, FBXO8, FETUB, FGD5, FMO3,
FN1, FNDC5, FOLH1, FOLH1B, G3BP2, GAS6, GBA3, GBP7, GCLC, GHR, GLS2, GLUD2, GLYAT, GPC3, GRAMD1C, GSTA1, GSTM1, GSTZ1, GYS2, HACD3, HIBADH, HPGD, HRG, ICMT, ID1,
IFI27, IPO5, IRS1, ITIH2, ITPR2, IYD, KLF10, KLF13, LAMA3, LECT2, LRP11, MAGT1, MAT2B, MCM4, MEP1B, MFAP3, MIMS2, MIR1915HG, MLIP, MMUT, MOGAT2, MTTP, MYO5B, NCOA4, NIPA2,
NKD1, NNT, NOCT, NOMO3, OAT, OTC, PAH, PALM2AKAP2, PALMD, PALS1, PCCB, PCYOX1, PDLIM5, PEG10, PFN2, PHLDB2, PHYH, PIGR, PIK3R4, PKIB, PPP1CC, PRKCA, PRKCE, PTDSS1, PXYLP1,
PYGL, RAB26, RASSF3, RDH5, RFTN1, RFX5, RNF128, RP11-407N17.3, RP11-717K11.2, RRM2, RTN4, S1PR1, SCYL2, SDC2, SELENOP, SEMA3B, SERPINA4, SERPIND1, SLC10A1, SLC16A2, SLC17A1, SLC17A3, SLC17A4, SLC26A1, SLC2A2,
SLC35D1, SLC38A4, SLC40A1, SLC44A3, SLC47A1, SLC6A12, SMAD7, SMC1A, SORD, SOWAHB, SPECC1, STS, SUCLG2, SULF2, TCEA2, TGFBI, TM4SF4, TM7SF3, TMBIM6, TMEM106C, TMPRSS6, TMTC1, TNFSF10, TPX2, TRIM10,
TSKU, TSPAN3, TSPAN8, TSPYL1, TTPA, TTR, UGP2, UGT1A4, UGT1A6, UGT1A9, UGT2A3, UGT2B10, UGT2B11, UGT2B15, UGT2B27P, UGT2B4, UGT2B7, UNC93A, WDR44, WNT5A, XRN2, ZBTB18, ZMAT3, ZNF664, ZRANB1

Gene set: Vivo-Ex Cycling Manipulation Hepatocytes GSE130219 1
Study: GSE130219
